# CILP2

Organism: Homo sapiens
Source: Harmonizome dataset LINCS L1000 CMAP CRISPR Knockout Consensus Signatures
Set type: gene perturbation
Association: gene-gene associations by differential expression of gene A following perturbation of gene B
Measurement: gene expression by L1000 assay

cartilage intermediate layer protein 2.  (NCBI Entrez Gene Database, 148113)

Increased expression (250):
RPS4Y1, CXCL12, CXCL14, C7, DPYSL3, NEBL, CEACAM5, EIF1AY, SPARC, PLN, DLK1, KDM5D, SSBP2, IGFBP5, SFRP1, PTPRN2, OLFM4, LSM5, NTS, LYZ, LGALS13, IMPA2, PBX1, ANK2, NR2F2,
FABP1, GAS1, GSTM3, HBB, TYRP1, TFDP1, CRABP1, OLFM1, IDH2, CCNA2, BRCA1, CEP15, CDCA4, PTGIS, MANSC1, TSPAN8, ARID4A, TIMM17B, RNASET2, LAGE3, ACTG2, ADO, CDC20, CLCA1, MGP,
TSPYL5, DKK3, BIRC5, SALL2, DEFA5, OPHN1, DCN, PADI2, AKR1B10, ATP10B, ACAA2, TNC, OLFML3, SPAG16, PCYOX1L, HERC5, MYH11, ATP1A1, MFAP4, MOXD1, PTPRZ1, XPO7, TPX2, ACTA2, EPHB2,
SKIC8, ERLIN2, NID1, CCNF, LYVE1, B3GNT1, SORD, IFRD2, FAT4, IFITM1, COL1A2, CADM1, DES, PLCB4, HAL, CADPS2, SRPX, DAXX, COL14A1, RET, CPE, CFI, PRDX2, PLK1, BEX1,
NLGN4X, COLEC11, DMD, TCN1, FLRT3, UNG, COL4A3, C14orf132, FRZB, GATM, DCHS1, FGFR1, SEPHS1, HADHA, CPVL, LRRN3, ADGRL2, NUCKS1, KIF20A, COQ2, ROBO1, DPYD, MAGEA3, NES, NPY1R,
ATP1A2, ABCA8, SET, COL3A1, TRMT5, LDB3, GPX2, WFDC1, THYN1, CSE1L, RELN, DNASE1L3, SLC25A15, TFPI, STOM, CETN2, COX7B, PCOLCE, CARMIL1, LGALS3BP, UNC13B, PLLP, ALDOC, MAP2K6, PDE4B,
KRCC1, ASAP1, GATD3, EGR2, MYH10, SLC2A4RG, TUBB2B, ATRAID, CCL21, RPS6KA1, LUM, SUCLG2, IL33, GCA, SNRNP25, IFI44L, SORBS1, ASF1B, GREB1, SOBP, PLPBP, PSIP1, MARCKS, CEACAM6, HMGB3,
DEFA6, FOXM1, BMPR1A, EIF4EBP1, ISL1, LIG1, MEN1, GPA33, ME2, RPN2, LEFTY1, GINS2, RUVBL1, NFIB, RUFY3, ARHGAP6, PIP4K2B, NFATC3, OGN, DDB2, AK4, SRSF1, AGTR1, NUDT21, STON1,
MAB21L2, DMBT1, TCF21, EIF3K, FCGBP, RRM1, ATP8A1, COLEC12, MSANTD2, ASCL1, PRMT2, GPI, COQ9, PBX3, DLGAP5, CHEK2, GNAS, TGFBR3, CELSR2, CHN2, WWTR1, HYOU1, KRT2, PCDH9, ID4,
SELENOP, ICMT, AKR7A3, GIMAP6, POGLUT2, UMOD, NPTX2, GLB1L2, HSDL2, DCXR, PCCA, CCNG1, DDX3Y, LANCL1, CHGB, SELL, RGS1, AKR7A2, ARHGAP15, GPR171, DCLK1, CYFIP2, RBBP4, SELENOW, CTSC

Decreased expression (249):
XIC, SERPINB2, CD9, KRT14, HMOX1, HSPB1, SPRED2, KRT7, EMP1, PERP, AMDHD2, CXCL8, KRT17, SOD2, BIK, DSP, LTF, INHBA, CD55, POLR2D, STC2, GADD45A, CDKN1A, TNFAIP3, MYC,
CCN3, STXBP2, TPSAB1, HSPA1A, PXDC1, FTH1, PLK2, YBX3, PLAUR, SLC1A3, NEAT1, CFB, TSC22D1, PLAAT3, PTGS2, PPP1R15A, RALA, DUSP14, ATF3, HSPA6, PPFIA1, KRAS, DNAJB2, IGF2R, MAP7,
LAMB3, CXCL2, SGK1, RIT1, MET, MAFF, GLA, AKAP9, MYB, TIPARP, TAX1BP3, RGCC, SAT1, RELB, NPC1, LCN2, JUNB, HECA, CCNG2, VGLL4, LEF1, CLDN7, PTK2B, ESM1, MICB,
KLHL24, ANGPTL4, SMURF1, GALNT1, ADAMTS1, KLF9, ICAM1, ZNF394, SLPI, GPRC5A, SOX4, DHRS2, S100A10, MLLT11, GLRX, NAMPT, H2BC12, IL6, EZR, GPX1, RAB9A, SPON2, MCM2, TXNRD1, PMP22,
SMAD7, DEF8, AZGP1, CA2, FADS3, MCOLN1, PHLDA2, TNIP1, OFD1, DUSP10, MICAL2, SNAI2, H1-2, SQSTM1, TNFRSF12A, S100A2, MYOF, ALDH7A1, CHIC2, FOXD1, NPC2, SLC38A1, GPR88, YPEL5, CXCL5,
CHAC1, MAGEB2, DUSP5, FN1, IL1A, RAB7A, CAPN1, C3, INPP1, APOD, VPS37B, BPGM, DDX3X, KRT18, POLG2, GRAMD2B, CRYAB, CCL20, MBL2, ARHGEF18, ATP13A3, KCTD5, RTN4, KRT19, ASNS,
FIS1, TFPI2, PGGHG, INPP4B, TNFAIP2, MYO6, SMURF2, SYNE3, NFKBIB, ZC3H12A, PLXND1, RRAGC, KIAA0040, CPSF4, ATP6V1C1, TCIRG1, PLAU, PBXIP1, CD37, SBF1, MARCHF6, KRT34, PILRB, PEA15, SLC2A6,
FNDC3B, FOSL2, ZNF395, KIF5B, DEPP1, MIR22HG, PODXL, EML3, STAT6, CAMTA2, PXN, MYH9, SERPINB1, SLC38A6, TNFRSF10B, CST6, MUC1, KLHL21, FAM110B, RHOB, ZBED2, WBP2, ATP6V1D, NEU1, AKAP8L,
NFKBIA, LAMA3, LRP4, SERTAD2, EFNA1, STK26, HLA-B, CDK7, ABI1, FAM117A, CD34, PMAIP1, CLDN4, TSPO, AKAP12, POLR2J, PIK3CA, ACAN, GNL2, TACSTD2, PENK, USP3, AAMDC, AP5Z1, TCTA,
KLK5, TGFBI, ZNF91, YRDC, ENC1, JMJD6, HTRA1, MPC2, SORBS2, TPST2, TCEAL9, CD74, KLF2, BRD4, S100A9, LGALS8, UPP1, OSBPL3, PTP4A1, POLR2J2, SCGB2A1, CXCL10, HDAC5, ZKSCAN1

Link: https://ncbi.nlm.nih.gov/gene/148113
